# Phenytoin-572 mg/kg in Water-Rat-Heart-5d

Organism: Rattus norvegicus
Source: Enrichr library DrugMatrix
Set type: genes differentially expressed in rat or human cells and tissues after a compound
Resource: https://ntp.niehs.nih.gov/drugmatrix/

Up-regulated or higher (285):
Ier2, Serping1, Tmem38a, Nlgn2, Obscn, Eif5b-ps1, Acat1, Atp5mf, Rpl39, Atf3, Clpp, Dusp2, Klf4, Anpep, Cidea, Tmem14c, Hspa8, Dennd5a, Prodh1, Snn, Etfb, Rps6, Psmd13, Id3, Cltrn,
Rpl6, Hsd17b10, Cs, Rps15, Rps19, Atp5mc2, Coq7, Miga2, Phlda1, Id1, Cyb5a, Adprhl1, Tarbp2, Psma1, Fmc1, Psmb7, Rida, Csde1, Ndufb10, Ldaf1, Timm13, Cd63, Ezh1, Cuta, Tgoln2,
Tln2, Kcna2, Psmd12, Hadhb, Pnpla2, Anxa5, Mtarc2, Mpc1, Coq3, Plin3, Eci3, Gypc, Hhatl, Ndufa10l1, Me3, Cmbl, Trim35, Lamtor1, Rps3a, Nedd4, Eif3h, Apoc1, Ifrd1, Fgf9, Tmem82,
G6pc1, Prdx1, Uqcrc2, Lamp1, Araf, Sptbn1, Spcs3, Mcee, RGD1564906, Dmac1, Nnt, Fbp1, Ppp2ca, Bri3, Slc6a8, Ephx2, Rnf7, Sert1, Cyp2e1, Ppp3r1, Lrp2, Atp6v1f, C1h11orf58, Nek7, Rps17,
Wdr45, Enpp2, Rpl12, Egr1, Apoe, Gpihbp1, Mrpl42, S100a4, Pah, Kansl2, Lmod2, Sdhb, Bola3, Pgap6, Penk, Mrpl30, Cox17, Pck1, Samm50, Gstt3, Bola1, C20h6orf136, Rangrf, Maf1, Prodh2,
Dusp11, Edf1, Glrx3, Mif, Rps10, Coq10a, Use1, Tle5, Cyp3a23-3a1, Rgs2, Lamtor4, Mrpl18, Pccb, Fyco1, Churc1, Popdc2, Atp5po, Akr1a1, Stx4, Fxyd2, Stmp1, Ckm, Zfp36, Scn7a, Fam111a,
Cyp2c6, Srsf5, Plxnb1, Selenop, Alb, Rpl10a, Prdx2, Herpud1, Arhgap21, Atp5mc1, Gdi2, Fabp4, Adora3, Chchd3, Cox18, Ppp1cc, Ccng1, Hao2, Rpl32, Pcmtd2, Psmd11, Ivd, Cdv3l1, Ptp4a3, Cox6a2,
Gipc2, Gclm, Junb, Mavs, Psmd2, Ackr3, Gstm1, Spp2, Kmt2b, Cpeb4, Ptgr1, Pkp2, Tns1, Dsp, Clic5, Slc12a7, Eif4a1, Crat, Naxe, Tmed4, Gpx3, Nop53, Npm1, LOC100125365, Ugp2,
Mrps24, Dcxr, Alas1, Hdac5, Pln, Tmem126a, Ctdsp1, Igfbp2, Mmp2, Rpl10, Fth1, Cpt2, Ndufv2, Kgd4, Schip1, Ldhb, Idh3g, Park7, Hp, Folr1, Ehd2, Lamp2, Bsg, Ubqln4, Dusp5,
Acy1, Cox7b, Psmc2, Psmc4, Hspb8, Osgin1, Ybx1, Acsl1, Ndufb7, Rnaset2, Lrpprc, Nr0b2, Plaat3, Dhrs7c, LOC100910973, Cisd3, Rrp7a, Isyna1, Ak3, Kdelr1, Acox1, Slc4a1ap, Cryab, Grpel1, Tmem256,
Gatad2b, Bag3, Jun, Gsta2, Sik1, Nrbp2, Tnfsf12, Smim7, Depp1, Txnip, Slc22a18, Ndrg1, S100a1, Chkb, G0s2, Klf6, Mrps23, Fh, Cox8b, Btg2, Prph, Pbld1, Brd2, RGD1561181, Pdk1,
S100b, Tuba1b, Vegfa, Smad5, Psmb3, Tst, Mcrip2, Gstp1, Akr7a3, Fos

Down-regulated or lower (314):
Acadl, Acss2, Acta1, Actn2, Adamts9, Agl, Akr1b1, Alas2, Aldh6a1, Anp32e, Apln, Apoo, Arf4, Arhgef7, Arl2bp, Arl8b, Atp1b1, Atp5f1a, Atp5f1c, Atp5f1d, Atp5mc3, Atp6v1c1, Azi2, Bcas2, Bckdk,
Bgn, Btbd1, Bzw2, Cacna2d1, Calm2, Calm3, Canx, Casq1, Casq2, Cav1, Cavin1, Cavin3, Cbll1, Ccdc141, Ccl6, Ccnd2, Ccni, Cd1d1, Cd36, Cd74, Cdc42, Cdc50a, Cdk19, Cfl1, Cic,
Cipc, Cisd1, Clpx, Clu, Coa5, Col14a1, Col4a1, Col5a1, Col6a3, Commd8, Cops9, Cox14, Cpd, Csrp3, Cstb, Ctnnal1, Ctsf, Cul3, Cycs, Dab2ip, Ddi2, Ddit4l, Ddx50, Degs1, Dffa,
Dlat, Dlg1, Dnajc8, Dnajc9, Dnpep, Doc2g, Dram2, Dusp3, Dusp7, Dync1i2, Dync1li2, Dyrk2, Eef1g, Efr3a, Egln1, Egln3, Ei24, Eif5, Eln, Enc1, Fam162a, Fblim1, Fermt2, Fgl2, Fhl1,
Fhl2, Fundc1, G3bp2, Gask1b, Gbe1, Gda, Glod5, Gnb1, Golga4, Hadh, Hddc3, Hmga2, Hmgb2, Hmgn1, Hnrnpk, Hrc, Hrg, Hspb6, Hspb7, Hypk, Igfbp5, Igfbp6, Immt, Inha, Inhbe,
Inpp5a, Irf2bpl, Isg20l1, Itga7, Itgb1bp2, Kank1, Kdelr2, Klc1, Klhl41, Kmt5c, Lage3, Lama4, Lamtor2, Laptm4b, Larp7, Ldb3, Ldha, Ldhal1, Lman1, Lmcd1, LOC685548, LOC690109, Lrrfip1, Ltbp4, Lypla2,
Macrod1, Marchf6, Mfap5, Mfn2, Mgp, Micos10, Mrfap1, Mrpl16, Mrpl41, Mrpl43, Mrps12, Mrps14, Mrps16, Mrps28, Mrps30, Mrps35, Mrps5, Mrps7, Mtch2, Myadm, Mybpc3, Myl3, Nap1l4, Napa, Ndufb11,
Ndufb5, Ndufb8, Ndufs6, Ndufs7, Nek9, Nexn, Nfib, Ngdn, Nisch, Nptn, Nptxr, Nrep, Nudt4, Osbpl9, Pabir1, Pacc1, Pacsin2, Pcbp1, Pdk4, Pdlim3, Perp, Pgam1, Pgk1, Pgm5, Pitpnb,
Pklr, Plec, Plekhb2, Plod2, Plpp6, Pmm2, Pmp22, Pmvk, Pnrc1, Pole4, Postn, Ppp1ca, Ppp1r3c, Ppp1r9b, Prc1, Prkar1a, Psma4, Psmb4, Psme1, Ptgr2, Ptpn11, Pxmp2, Qki, Rab11b, Rab5if,
Rbpms2, Rcan2, Retsat, Rhoc, Rnf10, Rpl23, Rpl29, Rps11, Rps20, Rps8, Rpsa, Rrad, Rraga, Rrbp1, Rsrc2, Rtn1, S100a16, Scn4a, Scp2, Sdcbp, Sdhd, Secisbp2l, Sh3bgr, Slc25a36, Sln,
Smap2, Smim8, Snw1, Sod1, Sparc, Sparcl1, Spink8, Spop, Stat3, Sub1, Suclg1, Dst, Tacr1, Tagln, Tagln2, Tardbp, Tbca, Tceal8, Tcp1, Tent4b, Tfrc, Thada, Timm17a, Timm8a1, Tmcc2,
Tmem50b, Tmem80, Tmod1, Tmod3, Tnfrsf12a, Tnni3, Tpm2, Tpm4, Tsc22d1, Tsc22d4, Tspan12, Tspan3, Ttc1, Tubb4b, Uba3, Ube2b, Ube2g2, Ube2z, Ubl3, Ubxn6, Ucp2, Uhrf2, Uqcc2, Usp28, Vamp5,
Vdac2, Vdac3, Vim, Wdr1, Wdr13, Wsb2, Xirp1, Ybx3, Ywhah, Zeb1, Zfand6, Zfp36l1, Zfp598, Zfp644
